Organism: Mus musculus
Source: LncRNA2Target, expression changes after lncRNA knockdown or overexpression

Genes that go up (99):
Kcnk10, Lrriq4, Cxcl11, Arsg, Impa2, Zfp788, Cnnm2, Rrm2b, Or2b28, St3gal4, Cybb, Mgat3, Ttc29, Crebrf, Skap2, Stac2, Gramd1a, Cdo1, 4930505N22Rik, Stmn3, Abhd15, Zmynd10, Dis3l, C1ql1, Nkain4,
Or4d10c, Icam1, Phactr2, Lgals4, Hadh, Fos, Camk2n1, Lrrc34, Gna14, Msantd3, Lhfpl5, Lrch3, Pgrmc1, Prmt8, D930030K17Rik, Cxadr, Cspg5, Dnmt3c, Macroh2a2, D130061D10Rik, Gpt2, Barx1, Sort1, Dusp1, Ccnyl1,
Cox8c, Tbc1d12, Gm38457, C130083B21Rik, Zfp54, Snx9, Eya3, A2m, Tmprss5, Rbfox1, Nlrp5, Or7d9, B130063F10Rik, 2310010J17Rik, Tmem131l, Marc2, Clec11a, Nat8, Slc25a33, Tff1, Klra12, 5430440P10Rik, Gpr146, Lrrc75a, Cimap2,
Abcd1, Zfp948, Ankrd50, Ltap1, C130050O18Rik, Or8b12i, Tm7sf3, Igsf21, 4732419C18Rik, Alpk3, 9630001P10Rik, Eda, Camk1, Rassf6, Gabrp, Lap3, Meltf, Dmrt1, Zfp90, Alpk2, Tlcd3a, Gm3474, Macroh2a3, 4931419H13Rik

Genes that go down (68):
- 1110004F10Rik (RIKEN cDNA 1110004F10 gene)
- 1300002E11Rik (RIKEN cDNA 1300002E11 gene)
- Amot (angiomotin)
- Ap1s3 (adaptor-related protein complex AP-1, sigma 3)
- Arhgef26 (Rho guanine nucleotide exchange factor 26)
- AU022252 (expressed sequence AU022252)
- Brpf1 (bromodomain and PHD finger containing, 1)
- Ca2 (carbonic anhydrase 2)
- Camsap3 (calmodulin regulated spectrin-associated protein family, member 3)
- Ccdc134 (coiled-coil domain containing 134)
- Ccdc86 (coiled-coil domain containing 86)
- Cox20 (cytochrome c oxidase assembly protein 20)
- Dnajc3 (DnaJ heat shock protein family (Hsp40) member C3)
- Eif4g3 (eukaryotic translation initiation factor 4 gamma, 3)
- Enox1 (ecto-NOX disulfide-thiol exchanger 1)
- Evl (Ena-vasodilator stimulated phosphoprotein)
- Exosc9 (exosome component 9)
- Ext1 (exostosin glycosyltransferase 1)
- Gnai1 (G protein subunit alpha i1)
- Hoxb7 (homeobox B7)
- Kbtbd8 (kelch repeat and BTB (POZ) domain containing 8)
- Krt10 (keratin 10)
- Krtcap2 (keratinocyte associated protein 2)
- Loricrin (loricrin cornified envelope precursor protein)
- Lsm5 (LSM5 homolog, U6 small nuclear RNA and mRNA degradation associated)
- Lypla2 (lysophospholipase 2)
- Mcpt8 (mast cell protease 8)
- Nav1 (neuron navigator 1)
- Ost4 (oligosaccharyltransferase complex subunit 4 (non-catalytic))
- Penk (preproenkephalin)
- Pfdn6 (prefoldin subunit 6)
- Phip (pleckstrin homology domain interacting protein)
- Polr2l (polymerase (RNA) II (DNA directed) polypeptide L)
- Polr3g (polymerase (RNA) III (DNA directed) polypeptide G)
- Ppm1f (protein phosphatase 1F (PP2C domain containing))
- Proser1 (proline and serine rich 1)
- Ptbp3 (polypyrimidine tract binding protein 3)
- Ptpn11 (protein tyrosine phosphatase, non-receptor type 11)
- Pusl1 (pseudouridylate synthase-like 1)
- Rfc1 (replication factor C (activator 1) 1)
- Rhno1 (RAD9-HUS1-RAD1 interacting nuclear orphan 1)
- Rtn3 (reticulon 3)
- Sfxn1 (sideroflexin 1)
- Sike1 (suppressor of IKBKE 1)
- Slc25a3 (solute carrier family 25 (mitochondrial carrier, phosphate carrier), member 3)
- Slc35a4 (solute carrier family 35, member A4)
- Smad2 (SMAD family member 2)
- Smim11 (small integral membrane protein 11)
- Smim7 (small integral membrane protein 7)
- Sphk2 (sphingosine kinase 2)
- Srsf10 (serine and arginine-rich splicing factor 10)
- Syf2 (SYF2 homolog, RNA splicing factor (S. cerevisiae))
- Tax1bp3 (Tax1 (human T cell leukemia virus type I) binding protein 3)
- Tgfbr1 (transforming growth factor, beta receptor I)
- Tiam1 (T cell lymphoma invasion and metastasis 1)
- Timm8a1 (translocase of inner mitochondrial membrane 8A1)
- Tmem167 (transmembrane protein 167)
- Tmem234 (transmembrane protein 234)
- Tmem238 (transmembrane protein 238)
- Traf3 (TNF receptor-associated factor 3)
- Trmt61a (tRNA methyltransferase 61A)
- Ube2d2a (ubiquitin-conjugating enzyme E2D 2A)
- Ube2l3 (ubiquitin-conjugating enzyme E2L 3)
- Umps (uridine monophosphate synthetase)
- Vps53 (VPS53 GARP complex subunit)
- Zfp207 (zinc finger protein 207)
- Znrd2 (zinc ribbon domain containing 2)
- Zscan10 (zinc finger and SCAN domain containing 10)

Experiment: linc1603 experiment 158
